Set: FZD5 knockdown 96h HCC515
Species: Homo sapiens
Database: Enrichr library L1000 Kinase and GPCR Perturbations
Set type: genes differentially expressed after knockdown, knockout, mutation or overexpression of the named gene
Resource: https://clue.io/

Up-regulated or higher (300):
ABL2 ACADVL ACBD4 ACKR5 ADAM30 ADCYAP1R1 ADRB3 AGO4 AKIRIN2-AS1 AP2A2 AP4E1 ARFGEF2 ARMC9 ARSD ASIC2 ATF2 ATP6V1C1 ATP8B2 AVPR1B B4GALNT1 BBS10 BBS9 BLK BLZF1 BTN2A1
BTN2A2 BTN3A1 C3orf18 C3orf36 C5AR2 CACNA1G CADPS CARF CASP8 CCDC134 CCDC177 CCDC186 CCDC87 CDC16 CEACAM4 CFAP410 CFAP70 CFAP74 CIRSR CLEC16A CLSTN3 CMA1 CNR2 CNTLN COL19A1
COL7A1 CPLANE2 CRCP CRYGA CRYGB CSF1 CYP7B1 DCAF6 DDOST DENND6B DGCR11 DMAC2L DNAH3 DNAJC28 DNM1 DOP1A EEA1 ELAC1 ELF2 EP300 EPHA5 ERAP1 ERAP2 ERICH1 ERMAP
EXOC6B EXOC7 EZH1 FAM149B1 FAM174B FAM193A FAM66D FBXW10B FKBP9 FLJ11292 FLJ42627 FRS3 GABRR2 GAGE1 GAPDH GCKR GHR GIGYF2 GJC2 GLB1L GML GPR32 GRIK2 GRM6 GRM7
GUCY1A2 GVINP1 H3C12 H3C6 H6PD HCG4 HDGFL3 HDLBP HFE HIF3A HMGCL HMGCR HS1BP3 IDI2-AS1 IDUA IFNA16 IKZF1 IL25 IQSEC3 IRAK4 ITPKC IVD KCNA2 KCND1 KCNJ13
KCNJ5 KIAA0040 KIDINS220 KLHL20 KMT5B LDAH LILRB5 LINC00474 LOC100093698 LOC100128640 LOC100130741 LOC100131298 LOC100131532 LOC100287483 LOC100506162 LOC339290 LOC441204 LOC647070 LPCAT3 LRTM1 LYRM9 MADCAM1 MAFB MAP3K9 METTL18
MGMT MIA2 MIA3 MICALL2 MINDY2 MINDY3 MMP24 MPV17 MRPS14 MSH3 MXD4 MYCNOS N4BP1 N4BP2L2-IT2 NCK2 NPC1L1 NPY5R NPY6RP NR1I3 OCRL OPTN OR2H1 OSGIN2 PAPOLG PBOV1
PCDH12 PEX12 PHC3 PHF20L1 PHF24 PHF3 PHKB PIP4K2B PLA2G2E PLA2G3 PLEKHO2 PLP1 PLSCR1 PLXNB2 POLL PPP1R2 PPP2R5A PPP2R5B PSEN2 PYHIN1 RAB3GAP2 RAD17 RAI14 RASAL2 RASGRP2
RBBP6 RBM5 RECK RGSL1 RHBDF2 RHEB RNF34 RPS10 RRAGB RRAS RREB1 RRH RTCA RUNX2 RUSC2 SARS1 SCAPER SEL1L SEMA3F SH2D3C SH3BP2 SHOX SIRT4 SIRT5 SLC24A1
SLC25A30 SLC33A1 SLC38A2 SLC49A3 SLC66A1 SLC66A3 SLC7A4 SLCO5A1 SMC3 SNRNP35 SP100 SPACA1 SPG11 SPIDR SQSTM1 SRP14 SSX3 ST20 ST7L STK11 STK4 STX12 STXBP5L SYNGR1 TAS2R7
TBKBP1 TBX2 TBX6 TECPR2 TEX13B TEX41 TFIP11 THTPA TMEM156 TMPRSS15 TPT1 TRGV5 TRIM33 TRIM48 TRPV5 TTLL1 TULP1 UBA6 UBE3B UBR2 UBR5 USP34 VEZT VIM VNN2
VPS13B VPS33A VPS39 VPS41 VPS8 WBP4 XIAP ZBTB22 ZBTB40 ZFAND5 ZHX3 ZKSCAN8 ZMYM5 ZMYM6 ZNF205-AS1 ZNF208 ZNF222 ZNF268 ZNF277 ZNF280D ZNF362 ZNF467 ZNF506 ZNF510 ZNF518A

Down-regulated or lower (300):
ACOX1 ADRA1A AKAP4 AMIGO2 ANKMY1 ANKS1B ARHGAP11A ARIH2 ASB6 ASF1B ASMTL-AS1 AUNIP B3GNT4 B4GALT7 BIN3-IT1 BIRC5 BRCA1 BRF1 BTC BUB1 C16orf95 C1orf35 C2CD2L CADM4 CBX8
CCHCR1 CCNF CCNT1 CDC20 CDC25A CDC25C CDC45 CDC6 CDCA3 CDCA8 CDKL5 CDKN1A CDT1 CDY1 CEBPB CENPA CENPM CENPN CENPO CEP152 CEP250 CEP63 CEP97 CGGBP1 CHAF1A
CHAF1B CHERP CMKLR2 CNOT9 COL8A1 COX10 CRHR1 CT62 CXXC1 DAZAP1 DCAF1 DCAKD DDAH1 DDX28 DENND1B DEPDC1 DHX34 DIAPH3 DIO2 DNAJC16 DNPEP DOLPP1 DRAP1 DTX2P1-UPK3BP1-PMS2P11 E2F1
ELK4 ENDOU ERCC6L EZH2 FAM120C FBXO24 FIRRM FKBP4 FNDC8 FOXM1 FOXN1 GDF15 GINS2 GINS3 GMEB1 GNRHR GOLT1B GPR135 GPR25 GPR50 GPR75 GTPBP8 GTSE1 HADH HAUS5
HCFC1 HDGF HJURP HNRNPA3P1 HNRNPAB HNRNPUL1 HOXA7 HYOU1 ICMT ID2B IL12A IL17A IL36R IL4 ING2 INSL6 INSRR IRGC JPH2 KCNA10 KCNAB3 KCNC3 KCNH4 KCNV2 KIF15
KIF22 KLHL35 KPNA1 KRT18 KRT35 KRT36 KRT84 KRTAP5-9 L2HGDH LDHC LHX5 LIM2 LMO1 LOC57399 LOC646934 LYPLA2P1 MAPK4 MBL1P MC5R MCM10 MCM7 MGAT5 MLL4 MORC1 MRPL13
MTA2 MTOR MUTYH MXD3 MYBBP1A MYH15 MYO19 MYOD1 NAA80 NASP NCAPH NCAPH2 NCBP1 NCLN NECTIN1 NEU2 NOC2L NPTX2 NRDE2 NRF1 NSFL1C NUP160 NUP188 OPN1SW OR1F2P
OR2F2 OR7A10 OR7C1 OSM OTUD7B PA2G4 PCDHB17P PCDHGA9 PCNA PDCD2 PDE3A PDLIM7 PEG10 PELP1 PIDD1 PIK3R4 PIMREG PIWIL1 PKMYT1 PLK4 PMPCA POLA2 POLE POLR2A POLR2I
POU3F1 PPARA PRKCG PRPF31 PRUNE1 PRX PSMC3IP PSORS1C1 PTPN21 PTPRS PUF60 PVT1 PYGO1 QSER1 RAD51 RAD51AP1 RAD51B RAD54L RAD54L2 RAPSN RECQL4 RFC4 RGCC RNASEH2A RND3
RORB RPA1 RPS3A RRM2 RXFP3 S100A5 SCGB1D2 SELL SENP3 SF3B4 SFI1 SGCA SH3TC2 SHB SHH SHMT1 SKP2 SLC19A1 SLC25A10 SLC25A42 SLC38A1 SLC7A1 SLC7A5 SLC8A1 SMC2
SNRNP200 SNTB2 SPAG5 SRRT SSTR1 STIL SUPT20H SUV39H2 TBCD TBL1Y TCOF1 TECTA TEX12 TIMELESS TIMP1 TK1 TMEM209 TNIP3 TOP2A TOP3A TP53AIP1 TRAIP TRBV10-2 TREX2 TRIB3
TROAP TRPV1 TSPAN2 TSSC4 TTC4 TUBA3C TYMS UBOX5 URB1 USP22 VWA7 WDR25 WDR55 WDR62 WNT2B ZBTB32 ZBTB33 ZBTB7C ZCCHC4 ZNF174 ZNF324B ZNF41 ZNF471 ZSCAN12 ZZEF1
